GPR111 knockdown 96h A549
Homo sapiens, Enrichr library L1000 Kinase and GPCR Perturbations

Set type: genes differentially expressed after knockdown, knockout, mutation or overexpression of the named gene
Resource: https://clue.io/

Up-regulated or higher (300):
ABCC6 ACKR4 ADAMTSL4 ADCY10 ADCY9 ADGRL4 ADM2 AFAP1 AFF1 AKIP1 ALK ANKRD26 ANKRD36BP2 ARMC9 ASMTL-AS1 ATG12 ATP10A BCL2 BFAR BIN3-IT1 BNIP1 BRD1 BRSK2 BTBD8 BTG4
BTN2A1 C10orf95 C22orf46P C3orf36 CA5A CACNG3 CAV2 CCAR2 CCDC88A CCNE2 CCPG1 CDC42EP3 CDH8 CDIP1 CEACAM4 CERK CHKB CHRNB2 CHRNB4 CHRNE CLCA3P CLDN11 COA7 CPD CPN1
CSF3R CSH1 CSH2 CSHL1 CSPP1 CSRNP2 CTAGE11P CTDSP1 CYP4F11 CYSLTR1 DBF4B DBT DDIT3 DKFZP434C153 DOC2A DOCK6 DRICH1 DSG2 DSTYK DUSP21 EIF4EBP2 ESM1 ETAA1 ETFDH EXOC7
EXOG F2RL2 FAABTP FAM186A FAM20B FAM90A1 FBXL18 FBXO42 FER FN3K FOXD3 FOXG1 FRS2 FRYL GABRB1 GAD2 GADD45A GCM2 GH1 GH2 GLB1L2 GNB1L GNL3LP1 GOLGA2P5 GPER1
GRIN2D GRM7 GTF2B GTPBP2 HCN2 HDAC11 HEATR6 HIF3A HIPK2 HS6ST1 HTR2A HYI IFNA5 IFNGR2 IQSEC3 IREB2 ISYNA1 ITIH3 IZUMO4 JCAD JHY KAZN KCNK13 KCNK15 KCTD15
KHDC4 KLHL4 KLRG1 KRT32 KSR1 LILRP2 LIN37 LINC00588 LOC100272216 LRRC40 LTBP2 LUZP1 LZTS1 MAP3K10 MAPK13 MAPKAPK2 MAPRE2 MAU2 MED22 MEG3 MFSD6 MGC2752 MLNR MRS2 MTAP
MTCL2 MTHFD2L MTMR3 MTOR MUSK MYCN MZF1 NACAD NBR2 NCAM1 NDST1 NEK3 NEU2 NEUROG2 NEUROG3 NHERF2 NOD2 NPFF NPHP1 NPR3 NR1H4 NR1I3 NR2C2 NR2E1 NSA2
NT5C2 NTRK1 OBSL1 OPN1SW OR2B2 OR7C2 OR7E87P OSBPL7 PACS1 PCDHA5 PCDHB17P PCDHGA8 PCGF1 PCGF3 PDX1 PEX16 PHAF1 PKD2L2 PLPPR4 POGK POLR1HASP POU1F1 POU3F3 PPP2R3A PPP2R5D
PRO2964 PRPF6 PTCH2 PTENP1 PTGER3 RAB33A RAB40AL RAD50 RBBP9 RBMXL2 RFX3 RIPK1 RNF14 RPL7 RPS6KA2 RRN3P1 RTL8C SAYSD1 SDC2 SEC24B SEPTIN4 SERTAD2 SFXN3 SH3GLB1 SHH
SIX5 SLC12A4 SLC17A2 SLC17A5 SLC22A11 SLC37A1 SLC66A3 SMAD5-AS1 SMIM8 SNAPC4 SOX18 SPICE1 SRY SSH3 STARD8 STC1 STXBP3 SUPT5H SUPT7L SYT17 TBC1D8B TBR1 TBX6 TEC TEF
TEX12 THNSL1 THPO TMA16 TMEM151B TNP2 TOB2 TOX4 TRANK1 TRIM23 TRO TRPC7 TSHZ2 TTLL1 TTLL3 TTLL7 TUT7 UBQLN2 UBTD1 UEVLD ULK1 UPB1 VASH1 VEZT VPS33A
VPS9D1 VWA1 WDR45 WDTC1 WIPI1 WNT3 ZBTB43 ZHX3 ZNF224 ZNF277 ZNF343 ZNF354A ZNF355P ZNF467 ZNF549 ZNF668 ZNF674 ZNF688 ZNF695 ZNF696 ZNF749 ZNF770 ZNF778 ZNF780B ZPR1P1

Down-regulated or lower (300):
AARS1, AASS, ACADS, ACKR5, ADAM19, ADAM2, ADAM20, ADAMTS20, ADRA1A, AFG3L2, AGMAT, AKAP4, AKAP5, AKAP8, AKR1A1, ALG6, ANAPC13, ANP32A, AOC4P, API5, ARHGAP11A, ARHGAP15, ARMC6, ASAP1-IT1, ASIP,
ASTE1, ATAD3A, ATG16L1, ATXN7L1, B4GALT2, BACH2, BCO1, BIRC2, BIRC5, BUB1, C14ORF56, C1QBP, CACNA1D, CBLB, CBR1, CCDC181, CCL24, CCNT1, CD226, CD28, CD70, CDC25A, CDC25C, CDHR2, CFAP20,
CHAF1A, CHRNB3, CLASP1, CLTC, CMC2, CNOT1, CNOT9, CNPY2, CNTN5, CNTN6, COA1, COPS7B, COX4I1, COX6B1, CRLF2, CSK, CSNK1G2, CSTF2, CTNS, CTSV, CYLC1, CYP24A1, CYP2B7P, DCAF1, DCAF13,
DCK, DCTN2, DCTPP1, DIO3, DNAJC7, EBP, EIF2B1, EMC1, EML3, ENO3, EPHA5, EXO1, EXOC6B, FABP2, FAF1, FAM13C, FAM162A, FBRS, FBXO4, FHL3, FOXM1, FTSJ1, FUT7, FZR1, G6PD,
GABRR1, GALK2, GART, GCNT3, GFM1, GLE1, GLMN, GPATCH8, GPR135, GRTP1, GTF3C2, H4C1, HAUS5, HCFC1, HERC3, HEXA, HJURP, HMGB1, HUNK, IFNA16, IGHV5-78, IL17A, IL4, IMMT, INPP5B,
INPP5E, IPO7, ISL1, ITGAE, JPH2, KARS1, KCNC2, KDM1A, KIF1C, KLHL41, KLHL7, KLRA1P, KNL1, KRT36, LCT, LDHAL6B, LHX5, LINC01711, LMAN2, LMNA, LMO7, LOC100127972, LOC254896, LOC646934, LRRC20,
MARS1, MBTPS2, MCTS1, METTL1, MIA, MIA2, MIEF1, MIS18A, MLEC, MNAT1, MPI, MRPL39, MRPS28, MRPS7, MYL10, MYO5A, MYOZ1, NAA16, NABP1, NAGLU, NCAPH, NDUFA3, NDUFA9, NDUFAF5, NDUFB11,
NDUFS6, NMRK2, NPAS1, NUDCD3, NUP160, OR7E24, OR7E47P, ORC5, ORMDL2, OXA1L, PAQR5, PARPBP, PARVB, PCDHA2, PCNX1, PDPK1, PDPR, PFN1, PGK1, PHB2, PIK3CG, PKMYT1, PKN1, PLOD3, POLDIP2,
POLQ, PPEF2, PPIAL4A, PRAF2, PRDX6, PREP, PRO2012, PSD4, PSMD1, PSMD7, PSME4, PTPRC, PTPRJ, PUF60, RAD51B, RAD51D, RAD54B, RAF1, RARS2, RASSF7, RAVER2, RBM34, RBP3, RECQL5, RFC4,
RFPL3S, RGS3, RHBDF2, RIN1, RIPOR1, RPL19, RPS20, RRM1, RRM2, RRP7A, SAGE1, SCEL, SELENOW, SEMA4G, SETDB1, SF3B3, SFMBT1, SKIC8, SLC18A1, SLC35B1, SLC35F5, SLC39A1, SLC4A7, SLCO1A2, SMAD4,
SMYD5, SP140, SPHK2, SPP2, SPR, SPRR2C, SS18L2, STK11, SUB1, SUCLG1, SUCLG2, TACC1, TAF6, TECR, THADA, THOC1, THTPA, THYN1, TLCD3A, TMED9, TMEM109, TNFRSF1A, TNPO1, TPI1, TRAF2,
TRAPPC12, TRAT1, TRDMT1, TRIM66, TRIP6, TRMT44, TSR2, TUBG2, UBE2M, UNG, UQCRC1, URGCP, USP39, UXT, WAS, WDHD1, ZBTB14, ZDHHC6, ZFP37, ZNF3, ZNF35, ZNF480, ZNF484, ZNF574, ZNF821
